Gene list: GSE234340_4_v_2_muc2_mouse
Species: Mus musculus (genes given as human orthologs)
Database: Harmonizome dataset RummaGEO Gene Perturbation Signatures
Description: wt control organoids 10 nm il17a 72 hours (il17a 72h intestinal epithelium colonic time intestine vs gli1creert2 smad4 loxp mice muc2 mcherry cells colon (gs4m2 intestinal epithelium positive knockout gli1+ tamoxifen subcutaneous injection time day 30 intestine (RummaGEO, )
Study: GSE234340
Link: https://rummageo.com/term-search?q=GSE234340
Set type: gene perturbation
Association: gene-gene perturbation associations by differential expression of genes across RNA-seq samples from NCBI GEO
Measurement: gene expression by RNA-seq

Increased expression (798):
ABCB9, ACAT1, ACKR3, ACSS1, ACY1, ADAMTS3, ADCY5, ADGRB3, ADGRE5, ADPRS, AGAP1, AGGF1, AIRIM, AK7, AKAP19, AKAP9, AKIP1, ALG1, ALKBH1, ALOX5AP, ALPK1, AMHR2, AMIGO3, AMPD2, ANAPC13,
ANKRD39, AP1AR, AP4M1, APEH, APOE, APPBP2, AREL1, ARFGAP1, ARFIP2, ARFRP1, ARHGAP24, ARHGAP30, ARHGAP39, ARL6IP4, ARMCX3, ASMT, ASPSCR1, ATF6B, ATOH1, ATP13A1, ATP23, ATP2A3, ATP2C2, ATP6AP2, ATP8B1,
ATP8B2, ATPAF1, B3GALT2, B3GAT3, B3GNT8, B3GNT9, BACH2, BAG1, BCAS1, BCAT2, BCCIP, BCL2, BCLAF3, BEND5, BET1L, BEX2, BMP8A, BRD2, BRPF1, C12orf71, C14orf93, C1orf122, C1orf52, C21orf91, C2CD4A,
C3orf70, CABCOCO1, CABYR, CACFD1, CACNA1B, CACNB1, CALHM2, CAMSAP3, CAPN3, CAPNS1, CARD10, CARD11, CARHSP1, CASC3, CBX1, CBX8, CCDC117, CCDC142, CCDC166, CCDC167, CCDC177, CCDC181, CCDC9, CCHCR1, CCND1,
CCND3, CD37, CD52, CD63, CDC16, CDC23, CDC26, CDC42EP3, CDK5RAP3, CDPF1, CDR2, CELSR1, CEP131, CERT1, CFAP100, CFDP1, CGREF1, CHRD, CHRM1, CHRNA1, CHST13, CHST4, CHTOP, CITED4, CKAP4,
CLDN9, CLINT1, CLIP2, CLK2, CLTB, CNOT3, CNP, COG2, COG5, COG7, COMMD1, COPB2, COPG1, COPZ2, COQ2, COQ7, COQ8A, COX16, COX19, COX4I1, COX6B2, COXFA4, CPD, CPNE2, CRACDL,
CRACR2A, CRACR2B, CREB3L1, CREB3L4, CRELD2, CRLF1, CRTC1, CSPG4, CSRP1, CSRP2, CTNNBIP1, CUEDC1, CUTC, CXCL12, DAD1, DAGLA, DCDC2, DCLK2, DCTPP1, DDRGK1, DELE1, DEXI, DGCR2, DHDDS, DHDH,
DHX34, DIO3, DISP1, DLL4, DMKN, DNAJA4, DNAJB11, DNAJB7, DNAJC1, DNAJC10, DNAJC25, DPH3, DPM3, DRAP1, DUS3L, DUSP12, DUSP23, EDRF1, EFS, EGF, EGR1, EGR2, EHD4, EHF, EIF2AK3,
ELF2, ELP3, EMC7, EMC8, EMILIN1, ENG, ENTPD7, ENY2, EPC1, EPHB3, EPHB4, ERGIC1, ERI3, ERLN, ERN2, EVA1A, EXD2, EXOG, EXOSC3, EXOSC5, EXOSC7, FABP3, FABP6, FAIM2, FAM114A1,
FAM167B, FAM174B, FAM174C, FAM220A, FAN1, FARP2, FBXO21, FBXO31, FBXO44, FBXW4, FCSK, FERMT3, FFAR2, FGFR3, FGFR4, FGR, FKBP11, FKBP2, FOS, FOXA2, FOXA3, FOXP1, FPGS, FRAT1, FRAT2,
FREM2, FRY, FSTL4, FTO, FUOM, FUT2, FUT4, FXYD3, GAD2, GADD45G, GALNT10, GALNT12, GALNT5, GANAB, GAR1, GCC2, GFI1, GGCX, GINS2, GJB1, GJC2, GLT8D1, GMDS, GMPPA, GMPPB,
GNAT2, GNB2, GNE, GOLGA3, GOLGA5, GOLT1B, GOPC, GORASP2, GPR157, GPR161, GPR180, GPR20, GPS2, GPSM1, GRAMD1A, GRAMD4, GRAP2, GRIN2D, GRK2, GRPR, GSE1, GSTK1, GTPBP1, GTPBP8, H1-1,
H2AZ2, HAPLN4, HDAC10, HDAC4, HEMK2, HEPACAM2, HES6, HID1, HIP1R, HLTF, HNF1B, HNMT, HNRNPD, HNRNPH3, HOXA3, HPD, HPGD, HR, HSD11B2, HSD17B8, ICA1, ICAM1, ID4, IFT20, IGF2BP1,
IGHMBP2, IL11RA, ILKAP, IMMP1L, INPP5D, INSL3, IQCN, IRAK3, IRF8, ITFG2, ITGA1, ITPKB, ITPR2, ITPRID1, IVD, IVNS1ABP, JADE2, JAKMIP1, JTB, KBTBD13, KCNE2, KCNE3, KCNK6, KCNMA1, KCTD14,
KCTD5, KDELR2, KDELR3, KDM8, KIF26A, KIT, KLC1, KLF12, KLF15, KLF8, KLHL21, KMT2B, KRTCAP2, LAMTOR2, LANCL1, LDAF1, LDLRAD4, LFNG, LGALS12, LHPP, LIMK2, LIPT2, LMAN1, LMAN1L, LMO2,
LRG1, LRRC45, LRRC59, LRRK1, LSM7, MAFK, MAGED2, MAGEH1, MANF, MAP3K14, MAP3K5, MAP4K2, MAPK9, MAPT, MBD3, MCF2L, MCOLN2, MCRIP1, MDGA1, METTL1, MFSD2A, MFSD6, MIOS, MLPH, MMP2,
MOB2, MOB3C, MOGS, MON1A, MRPL11, MRPL52, MRPL57, MRPS34, MRS2, MSL2, MTCH1, MTNAP1, MX1, MYBPC3, MYLK4, MYOT, NAGLU, NANP, NAT14, NBAS, NBDY, NCALD, NDOR1, NDUFA12, NDUFAF2,
NDUFAF7, NECTIN1, NFATC1, NFATC2, NFIL3, NFIX, NHERF2, NHLRC1, NME3, NOD1, NPDC1, NPHP4, NR1H2, NR4A1, NR4A2, NRBP2, NRIP1, NSUN5, NT5M, NTN1, NTPCR, NUAK2, NUDT18, OGFOD2, ORMDL3,
OSBPL7, OST4, OSTN, OTC, OTULIN, OTX1, P2RX1, P2RX6, P2RX7, P2RY4, PABPC4, PABPN1L, PAM16, PARD6G, PCCB, PCK1, PDAP1, PDCD2, PDCD4, PDE2A, PDIA3, PDIA5, PDIA6, PDRG1, PDXDC1,
PEX39, PGGHG, PGM3, PHACTR2, PHETA2, PICK1, PKD1, PKIA, PLA2G4B, PLAAT5, PLEKHG5, PLK1, PLPP1, PMM2, PNMA8B, POFUT1, POFUT2, POLM, POLR1H, POLR2E, POLR2F, POLR2I, POLR3D, POLR3E, POP5,
PPIB, PPP1R15A, PPP1R37, PREB, PRELP, PRKCSH, PRKCZ, PRKD1, PRODH, PRORP, PRR18, PRR5, PSMB10, PSMG4, PTGER4, PTK7, PTOV1, PTPRT, PYGB, QSOX1, RAB27A, RAB27B, RAB2A, RAB3D, RAD51D,
RAD52, RAMP1, RAPGEF3, RARS2, RASD1, RBCK1, RBM43, RBM44, RBM6, RBP4, RCBTB1, RCC1L, RCN2, RECQL, REEP4, REEP5, RETNLB, RGMB, RHOJ, RING1, RIPOR1, RITA1, RMI2, RNASEH2B, RNASET2,
RNF144B, RNF187, ROR2, RP9, RPL10, RPL14, RPL21, RPL27, RPL27A, RPL30, RPL31, RPL35A, RPL36A, RPL36AL, RPN1, RPP21, RPS23, RPS25, RRBP1, RTCB, RTN4R, RUBCN, RUNDC1, RUSF1, RXRB,
SAFB2, SAMHD1, SAR1A, SARS2, SCAMP4, SCARA5, SCFD2, SCML2, SCML4, SCO1, SCYL1, SCYL3, SDC3, SDF2L1, SDSL, SEC16A, SEC24D, SEC31A, SEC61B, SEC61G, SEC62, SEL1L3, SELENOF, SERPINF2, SGSH,
SGSM3, SH3GL1, SHC4, SHF, SHH, SIGIRR, SIPA1L2, SLC10A7, SLC12A8, SLC15A2, SLC22A15, SLC25A29, SLC2A10, SLC34A1, SLC35C1, SLC38A10, SLC39A11, SLC39A7, SLC43A1, SLC48A1, SLC50A1, SLC66A2, SLC6A1, SLC7A6OS, SLC9A1,
SLCO2B1, SMAD6, SMARCA2, SMCO4, SMIM10L1, SMIM10L2A, SMIM11, SMIM5, SMO, SNRNP35, SNRPA, SNRPD3, SNX11, SOCS1, SOCS3, SOWAHC, SOX9, SPOP, SPTY2D1, SPX, SRP19, SRP9, SRPRA, SRPRB, SRSF7,
SS18L2, SSBP4, SSC5D, SSR2, SSR4, ST6GAL1, STARD10, STARD13, STAT3, STK11, STX5, SUGP2, SURF2, SURF4, SURF6, SWSAP1, SYBU, SYNGR2, SYT7, SYTL4, SYVN1, TADA2A, TAF15, TAF1A, TAF9B,
TAGLN, TAPBPL, TBC1D20, TBC1D8, TBC1D9B, TCEA3, TCEAL8, TCEAL9, TCHP, TECPR1, TECPR2, TEDC2, TEK, TFB2M, TFPT, THBS1, THG1L, TIFA, TIMM10B, TIMM17B, TINAGL1, TLNRD1, TM9SF1, TM9SF3, TMA7,
TMCO4, TMED2, TMED3, TMED9, TMEM107, TMEM117, TMEM120B, TMEM126A, TMEM163, TMEM165, TMEM184A, TMEM186, TMEM214, TMEM219, TMEM250, TMEM258, TMEM39A, TMEM39B, TMEM45A, TNFAIP8, TP53RK, TPSG1, TRAF1, TRARG1, TRIAP1,
TRIM21, TRIM39, TRIM41, TRIM63, TRIM72, TRIOBP, TRIR, TRMT1, TRMT10C, TRMT112, TSEN15, TSLIG3A, TSNAX, TSPAN13, TSR2, TTC39A, TTLL11, TUBGCP5, TULP2, TWNK, TXNDC11, TXNDC12, TXNDC5, TXNL4A, TZMP1,
U2AF1L4, UBALD1, UBN1, UBXN10, UHRF2, UNC5CL, UNG, UROS, USP19, USP54, UTP11, UTP25, VAV1, VKORC1, VPS33B, VSIG8, WARS1, WDR48, WDR5, WIPI1, WRNIP1, XBP1, XKR4, YIPF1, YIPF6,
YRDC, YTHDC1, YWHAQ, ZBTB48, ZBTB8A, ZCCHC8, ZFP42, ZGPAT, ZMAT5, ZMYND19, ZNF18, ZNF25, ZNF263, ZNF362, ZNF410, ZNF511, ZNF593, ZNF648, ZNHIT6, ZPBP2, ZRSR2, ZSCAN25, ZXDC

Decreased expression (946):
SCG3 FAM199X EPOP ZSWIM1 TNFAIP1 SBNO1 FABP4 TMOD3 DUOX2 DUSP3 NT5C1A PDLIM7 RLF COBL ZSWIM4 CA9 AHNAK TJP1 RPS15A SLC35E4 DEPDC7 CASP3 MAPK1IP1L RELCH RICTOR
INPP5A ATP6V1A PHOSPHO1 RHOU PPP2CA RPL39 SLC71A2 TGFB1 DUSP14 INSIG2 CYP1A1 ANKRD11 MOV10 STEAP2 NBL1 CLCF1 SHOC2 TMEM98 ABHD18 LRRN3 APLP2 ETV3 MYO1D STXBP3 NUDT14
RNF13 MICAL2 STT3B ZNF251 ADK PHYHIP FBXL8 SAMD9L SUGT1 LAMB3 CMTM4 SPAG9 PSD4 STN1 SLC35D3 IER3 CYP2S1 FRK KPNA1 CCL28 RBMS1 MEX3C EHD1 TSPAN7 TMEM176B
DNAJC5 CDKL1 MAST4 ASIC5 SMG7 LPAR1 TXNIP KRT5 CHD9 SLC3A2 POR ERO1A PDLIM2 SCG2 ACOT9 ZBTB18 LIN7C DOCK6 COL18A1 TBC1D21 CWH43 ODAD3 CHAMP1 NIPAL1 OGT
ADCY1 SPECC1 ANKRD12 CHM TES CCDC183 ANKRD50 ALDH3B1 CDS2 ANKIB1 GPD2 AK4 PRMT2IP ADM2 COPG2 RBM47 ZFP57 CHAC1 SENP7 RIN1 EAF1 CA2 FAM234B MLLT11 NEFM
YWHAG CPLX1 ZNF655 MARCHF6 FBXL16 PEX13 ANXA4 TMEM63C PMM1 MAGI3 SLC38A6 DNAI1 AGFG1 ENTPD5 TET2 PDK1 ATP6V1B2 DRAM2 EPS8L3 TGFBR3L REEP3 PTBP3 SLC25A46 NEURL1B ATP2B1
ABCC3 CCT4 CCND2 PFKFB2 TMEM60 PPP2R5C CCDC184 SLCO1C1 ATXN2L VPS37A GPX4 SLC23A2 SLC35A5 IKBKE TSPAN31 ABCA4 ATXN3 PSME4 NKX6-1 EPGN PLAUR CYBA TCEANC HIVEP2 LMBRD1
ANO10 PFKFB3 SAMD4A GPRIN3 SLC9A4 ILDR1 TGFA KCTD9 TMEM245 CNOT6L GRINA FUNDC2 PWWP3B CIART BABAM2 SACM1L SARS1 PLEKHG3 OR51E2 MGRN1 GYS1 MMP24 IFNGR1 MAP3K2 PGM1
ADAMTSL5 TRIB3 VPS35 MPP1 NBEAL1 PLS1 PGAP1 PPARG CDA DAZAP2 CCDC6 SLC16A1 RNASEL RHPN2 MPC1 WNT3 DGKQ ZDHHC21 CYP19A1 MAP4 TCF20 WWC1 PPP2R5B LONRF1 MOB1B
TC2N MYO7B BMP2 CYSRT1 SMTNL2 GBE1 PCGF3 SCPEP1 SEMA6A SMCR8 CGN USP12 GPR15LG TECR LRRC41 LAMC1 FMN2 RRAS2 CYP1B1 IGSF1 SLC38A11 GLIS2 JDP2 RAC3 DDI2
SHTN1 PIGM NFAT5 SUSD1 NCOA4 SREBF2 CYP26B1 CDC42EP2 HSD17B11 MACC1 FITM2 CLIP3 RNF24 KRT84 SIX3 SLC5A3 SLC30A4 SLC22A4 IAH1 ACSL4 SFT2D2 ALOX12B MAL2 CDKN2B MAPK11
GAPDH ADAP1 POP4 JMJD1C ROCK2 MTM1 MAB21L3 ANKRD2 RIMBP2 USH2A CTBP2 TIPE1 PLSCR4 ALDOA TCF7L2 HPCAL4 MID2 RSKR LMTK2 LETM2 EEA1 PPP1R18 BTBD3 WBP2 ZFP37
BLTP2 AVPR1B RTN4 SLC35D1 RNF149 KDM7A ACAP2 CAPZA2 USP22 FNDC1 ALDOC LIF GPR119 SNX24 ANXA2 RAP2C ABTB3 BNIP3 ATP2B4 SLC25A36 CACNG4 ABCC1 KIF21B EVI5 ATL3
ACTR3 TMOD2 GALM NPPB ASAH1 KCNB2 POLD4 SLC25A13 AKAP11 ANK3 FBXO41 BCAM FAM43A MIEF1 KCNB1 MACIR PEG10 PGAM1 GRN TRPM6 YTHDF3 NAMPT TBC1D1 ABCC4 PDGFA
AFAP1L1 SMAD2 MICU1 HDHD3 SOCS6 EGLN3 GFRA4 SEZ6L2 PKN2 FBXO34 COXFA4L3 ANKRD37 IFFO1 PXMP4 SYNDIG1L CAPZA1 SLC6A9 ITCH NEDD4 VEGFA LY6D PLAU HPRT1 ABI1 HEATR5B
PNMA8A PTEN FMNL2 PFKP AFF4 SLC25A1 GNB1 NPEPPS UPK3A IGSF21 RAB3C EXD1 PDE5A CCNG1 IKBKG TPH1 PPFIBP1 ACOT13 IL1RN TRIM27 GRHL3 PTPN21 SMIM15 MYO6 LDHA
SECISBP2L AP2A2 TMEM236 TREX2 TKFC CNOT7 CTSH TNFAIP3 TMEM176A GARS1 TRAPPC6A FAT1 CLN8 PSCA CA13 RUNDC3B REL ISL1 FGD6 G0S2 VOPP1 NUP98 CTSC C12orf75 PKP2
SPMIP3 PPP1R13L SDC1 CXCL16 OPTN VPS13A DCXR GML PLGRKT LMO7 HMGCLL1 SPAG17 HPSE ALKBH5 ENTREP1 GNG4 ADORA1 INSM1 NFKBIZ RIMKLA MALL GUCY2F NFE2L1 CLASP1 PER3
LACTB2 SNAP25 MKRN2OS SEC14L2 VDR ARHGEF17 PBX4 PTPRJ ITGAV FBXO11 UHMK1 HCN2 PTK2 OCLN BTBD8 PHLDA1 FBXW11 VAMP3 ZNF608 TMEM125 TNFRSF12A KIAA0232 RAP2B SUMO1 PIK3C2A
NPAS2 LPP GCH1 ELOVL1 STAG2 NPTXR VSTM5 LRRN1 IFNLR1 TOR1AIP2 CAMK2D PLAGL2 RAP1GDS1 ACTR2 TNFSF9 YAF2 GOT1 ARHGAP35 MICALL2 EPHX1 RAB31 ASCL1 DIP2A PRKRA LRRC8C
PARP4 VGF NES CHGA DNASE2 NFE2L2 HNF1A ABCD3 ZC3HAV1 WASHC2C CSNK1G1 CHP1 MYO19 SLC5A1 HSD17B4 FGFBP1 RTN3 RAB11FIP1 PIGQ ADSS2 PIGN CDC42BPB PIGR PRR15 NAB2
MCU PGAP2 SERPINI1 GNA13 B3GNT2 SNX25 APOB SYT12 ENDOD1 SNCB TUFT1 UNC80 GMIP PPFIA3 FA2H SCYL2 TPK1 MEGF8 SEC14L5 MBTPS2 SSX2IP GPHA2 FOXO3 BKGD TNF
RAB3GAP2 VLDLR PCSK1N OTUD7B JPH4 MAPK8 FHAD1 CRY2 CAV1 STAB2 SLC7A11 PIK3C2B CCK SPATA7 CORO1C WLS VCL ZNF217 EPB41L4B ENTREP3 PLEKHD1 SLC16A3 XIAP ADGRL2 IGSF9B
DNAJA2 DAAM1 MID1IP1 PRSS23 CAPG EXOC3L4 AGO2 HS3ST1 CLTC SRXN1 TNFRSF11B SCG5 SPACA6 EEF1A1 SLC12A4 LMNTD2 MGP B4GALT6 AGRN LRP11 PGK1 CORO2A DPPA5 CAST GAPVD1
TBC1D12 GDI2 CD55 MIF TCERG1L RDH10 SLC25A39 MRPL45 ACTB ZYG11B WDR26 VPS26A KIF3A NCOA2 BLTP3B KLHL28 COXFA4L2 GDAP1L1 STRN CCNG2 TSPAN2 PAX8 PPME1 FAM131C LAMC2
OCA2 C5AR2 ADISSP CLDN4 SLC39A4 MYO5B TMEM131 ARHGEF7 KIF16B APOLD1 ABHD2 TMEM268 MPZL3 DIRAS1 RAI14 TUBB3 CHGB XRN1 BIN1 TRIP12 WWP1 CCDC88B CD47 SYT8 WASHC4
EXOC2 HMOX1 NEUROD1 C15orf62 CORO7 MS4A8 WWOX SEMA3C AP1G1 INPP5J CFL2 EPS15 HRCT1 RABGAP1L PHLDB2 SLC30A9 RRAS SLC10A2 PFKL GGT7 IRGQ HEPH TMEM45B TMEM202 MAP1B
NEFL ARHGAP32 PLXNB2 AGRP FYTTD1 TRIP10 RAPH1 BLNK NEURL1 KIAA0040 ANXA1 CNN2 ZNF687 ARMCX2 EPHA2 SLC29A4 MYO18A GCNT2 MXI1 LPCAT4 STON1 MROH1 UGDH RNF19A FAM222B
SCN3A PANK3 PPP1CB ATF5 DUSP10 NUDT7 SEMA6C OXSR1 USP34 SDCBP2 NTRK1 CRLF3 ERMP1 PKLR PLOD2 PGLYRP1 DSG3 TNIK PLEKHG2 RNF212 TEAD1 ZFYVE16 WASL RAB30 ADAM10
G3BP2 ORC3 MTSS1 SPART LRPPRC HK1 BIRC2 STRN3 FOXO1 PITPNM3 NIPA2 SLC27A5 PIP4P2 LRRC55 PITPNM1 SNRPN ACSS2 AP1S3 FHL3 CYP51A1 FLNB SLC67A2 ANKRD45 PRXL2A RHAG
ZNF7 BTG1 VEZT LGALSL RHCE PKM CTH GMFB FAM162A MAGI2 CLDND1 CELF3 APBB3 WAPL MINK1 RFX6 PIANP RAB39B USP47 SIPA1L1 AAK1 EMP2 KDM5B LUZP1 CTSD
LRP6 UNC13A MAST2 DUSP16 SELENOI APC TJP2 KIF1A FCRL5 BRIP1 SLC44A1 MYCBP2 AVPI1 KCNJ15 PATJ PARD6B RMDN1 UNC5B MAP2K4 INSIG1 TMED7 ZSWIM6 ARHGAP40 SCGN ANKRD44
PCSK4 TMEM170B RPS6KA3 MYO3B USP32 TCF25 EEIG2 GSS PDYN ARHGAP22 BMP8B GCHFR CTSL HK2 SEMA4B ITGB1 SPRYD7 GCG SYT13 DIP2B UBA2 CD2AP UCKL1 PIP5K1A MIP
MSMO1 CDK10 MIER2 RCOR2 DUSP4 COA5 RP2 TNFRSF10B XPNPEP1 KDM3A IDH1 PTPN3 SPRED3 SH3D19 CASTOR2 MTMR7 CDH17 CBARP NOS3 CCNI SPOCK1 ESD PTPN23 AP1S2 CYSTM1
NOCT HECTD1 EXOC6B BTC AMIGO2 KCTD11 ZNF174 GHITM SLC9A3 EFNA3 RPL6 ESYT2 EEF2 ZC3H12A RNF2 NSDHL TXNRD1 RUNX1T1 NDFIP2 STX16 UBA3 DNAJC18 TPI1 VCPIP1 MFF
STK17B CNTNAP1 CD79B PERP ABTB2 RFLNB YWHAZ REEP6 STAM2 LRP2BP FOXQ1 RAB21 TUBB4A LMBR1 MOSPD2 ARPC1B KIF27 NOS2 WDR1 PALS1 LMX1A ADGRF4 TSPAN4 TMTC1 PAPPA2
AP3M2 SLC25A37 MIMS1 CDKL3 TAFA1 PTPRR PLCD3 SLC25A48 TMEM106B AP3B1 ACTR10 DYNC1I2 CLN3 CCKAR CSNK2A1 GALNS USP30 MANBA CSDE1 EGLN1 SPG21 RPL7 TMEM132C MANEA CHD5
CAPN2 BNIP3L MT4 SLC9A2 ALS2CL ZWINT MTOR SLC2A1 DSG2 CDKN1A USP46 LRBA SKP1 FHIP1A LCN2 UAP1L1 ACOXL CUL4B BCL2L11 EIF4EBP1 GCLC
